Organism: Homo sapiens
Source: Enrichr library LINCS L1000 Chem Pert
Set type: genes differentially expressed after treatment with a drug or compound
Resource: https://clue.io/

Up-regulated or higher (165):
ADCY2 HNRNPDL IL12A ITGA2B HADHA LOXL1 DLGAP2 RAD51C KLHL27 GPATCH1 CD93 GZMB DTNA RASGRF1 MYG1 ABCA1 SPICE1 CD40 C1RL HEG1 CDC25B GDPD5 ICAM5 SPACA9 AOAH
AASS HIC2 CA7 EVI5 TAF4 EXOSC5 BHLHE40 CEP131 GNAQ NRF1 CAPN9 BBX DERA DIAPH1 PRKAR1A LRPAP1 ZWINT ARHGAP25 ATP2B1 KIF15 IPPK ABCA3 CARD10 PDS5B PKP3
BARX1 BRD4 CA4 NRSN2 OR2J3 ING1 DICER1 ZNF83 CACNA1C ACO2 IKBKB AGO1 RGS10 HNF4A BMP8A AP3S2 RABL6 INO80B DBI CPOX BCAN BFSP2 INF2 NRTN ANO10
KIF5C CST6 UBE2C PLS1 WASHC3 SLC35F6 ERGIC3 CMC2 APOO FOSL2 DLEC1 EIF4E2 SIGLEC8 NPC1 GUCY1B1 ESR1 CCDC144A DSP MARS1 LSM14A PRPF18 CCR9 HERC6 HLF AHCYL2
HLTF PLEKHH3 CCT8L2 MPIG6B P4HTM HDAC6 HNRNPAB CCKBR GAPDH NUDT7 CD6 CDH15 ACTB ALOX5AP CENPE CAPRIN1 CA6 E2F2 CPNE6 ADO NPHS1 USP1 GFAP TMEM231 CBX3
ORAI2 CDH17 ARHGAP28 KCNH6 DUSP7 CD33 EED ZNF821 EP300 ITGB4 AAGAB DCTN5 ASPN DNAJA2 ADIPOR1 GOSR1 HSPH1 IKBKE KCNN1 CRX MDN1 AMACR IGHM F13B ARHGAP19
EGFR F8 PMAIP1 CEP57 BTNL3 DKK3 FMO5 DNAI2 NFE2L2 CEP170 EDEM3 COPS8 AKR1B1 PLA2G2E COL1A1

Down-regulated or lower (195):
CDK5RAP3, ATP6V0A2, CCDC92, DAPK1, CD36, PTPN21, RFC5, APBA3, CDC42BPA, LSR, PLSCR2, LINC01565, FER, WDR83OS, CHML, TMEM8B, DHRS2, NPEPL1, FXYD7, CNTNAP1, CD40, THAP11, PRDX6, CDKL5, DNAJC9,
ENPP1, BTF3, CD86, ID2, CD7, CDKN2D, FUBP1, GOLPH3, C2CD2, APPBP2, SQLE, CHST7, COPZ1, SIKE1, RREB1, AP1S1, ANXA2P3, RPS6KA1, FNDC3A, TMEM109, PYGL, CCNC, CD4, CRYZ, RPA1,
CXXC1, CAPG, EIF4G1, SPINK2, EMCN, CD84, PPP2R5D, CHUK, CHAD, CALM1, CD27, ODAD2, MAGI1, DDX19A, RPL18, CPNE3, KYAT3, IGF2R, FOXG1, STAT5B, PIGB, OXCT1, SRC, CHRNA4, SOX11,
DPY19L2P2, ENOPH1, ADGRB3, EYA2, PPFIBP2, ARIH1, SNX6, PXN, IGFBP1, ABCG1, ADAM18, CHIC2, SLC38A6, ARHGAP11A, PLXNA1, ANKRD13C-DT, GTF2A1, PKLR, ARHGDIB, TMED10, GRK3, SSTR3, CDC14B, DEGS1, BTN3A1,
GFI1B, REEP4, ATP8A1, DTX2, SKP1, KIAA0753, MFNG, DNPH1, ARPP19, PPIA, DAB2, CIZ1, APOA1, BAD, AKT1, KNOP1, ALDH18A1, SLC29A1, PLSCR4, CD47, ARHGEF40, AGXT, ART3, CACNA1I, AJAP1,
CES2, NENF, SHB, IKBKB, SCARB1, LRRC41, MNAT1, B9D2, ALDH4A1, FERMT2, TSPAN3, ABI2, AGRN, PLA2G15, HLA-DRA, N4BP2L2-IT2, IFNW1, CR2, ASB1, NUP133, SRPK3, DOCK6, PPP1R14B, NOS2, PLXND1,
FAIM, ADAM20, ARID5B, MYL9, SOD2, CLCA1, CLEC5A, ATP5MJ, PRKACA, ARHGAP26, AVPR1B, SLC22A1, CTDP1, PODXL, ERBIN, LRP3, BLVRA, GRM4, ITGB2, AKR1C1, ITIH4, ENDOU, AMACR, GMNN, RPN1,
ETV5, CIC, HROB, CREM, ALMS1, CADM4, CDC20, GPATCH3, IPO7, ITGB5, DNAJC22, COL10A1, NOTCH2, BUB1, TIMM17B, BCLAF1, GULP1, PACSIN3, DAXX, ACSBG1

Set: CPC006 HA1E 24H-mln4924-11.1
